Organism: Homo sapiens
Source: Enrichr library HDSigDB Human 2021
Set type: gene signatures collected for Huntington's disease research
Resource: https://www.hdinhd.org/

Genes (595):
AAMDC, ABCC3, ABCC5, ABHD12, ABHD16A, ABHD8, ABTB1, ACADVL, ACCS, ACP5, ADA, ADAM15, ADAMTSL4, ADAP2, ADCK5, ADHFE1, ADORA3, AGAP3, ALDH3B1, ALG13, ALG3, ALOX5, ALS2CL, ALYREF, AMT,
AMY1A, AMY1B, AMY1C, AMY2A, AMY2B, ANKHD1, ANKHD1-EIF4EBP3, ANO10, AP2S1, APBB3, APLP2, APOBR, ARFGAP2, ARHGAP10, ARHGAP27, ARHGAP30, ARHGAP33, ARHGAP4, ARHGEF11, ARHGEF2, ARID3A, ARMCX4, ARPC4, ARRB1, ASAH1,
ASCC2, ASGR2, ASPSCR1, ATG16L2, ATG7, ATOX1, ATP6AP1, ATP6V0A1, ATP6V0B, ATP6V0C, ATP6V0D1, ATP6V1D, AVPI1, AXL, B3GNT8, BAG6, BCAP31, BEST1, BMF, BMP2K, BRAT1, BRI3, BRICD5, BSCL2, C1QTNF6,
C5AR1, CABIN1, CACNA2D3, CALML4, CAMK1, CAMKK2, CAPG, CAPN3, CARD9, CAT, CBR3, CCDC106, CCDC9B, CCS, CD14, CD163, CD300C, CD300LF, CD33, CD36, CD9, CD99, CDC42EP4, CDH23, CDK5RAP3,
CELF6, CES4A, CFAP46, CFP, CHST13, CHST7, CIDEB, CINP, CLDN15, CLEC11A, CLEC3B, CLIP2, CLMN, CMIP, CNN2, COG1, COL6A2, COLEC12, COMT, COX19, CPSF1, CRAT, CREG1, CRTAP, CSAD,
CSF1R, CSTB, CSTF3, CTNNA1, CTSA, CTSD, CTSL, CTSV, CUEDC1, CYGB, CYP2S1, CYRIA, CYSLTR1, CYSTM1, CYTH4, DAB2, DAGLA, DAGLB, DCXR, DDAH2, DDRGK1, DEDD2, DEF8, DENND1C, DGCR6,
DGCR6L, DHDH, DHRS9, DNAJB12, DNAJB2, DOK2, DPEP2, DPEP3, DPM3, DPP7, DRC2, DUOXA1, DUSP23, E4F1, EDEM2, EEF1AKMT3, EEPD1, EFEMP2, EHD4, EIF2AK1, EIF5A, EIF5AL1, ELF4, EMILIN2, EML3,
EMP1, ENTPD1, EPHB2, EPN1, EVI5L, FAAP100, FADS3, FAM156A, FAM156B, FAM193B, FAM3A, FAM50A, FCGRT, FES, FGR, FIG4, FLAD1, FLYWCH1, FRS3, FUCA1, FZD2, FZD9, G6PC3, GAA, GAB3,
GABBR1, GALK1, GAS6, GBGT1, GLMP, GM2A, GNPDA1, GNRH1, GPBAR1, GPNMB, GPR162, GPR35, GPX1, GRN, GSDMA, GSTM3, GSTM4, HAGH, HBA1, HBA2, HCST, HEXB, HGH1, HGS, HK3,
HLA-DMA, HMGCL, HMOX1, HOMER3, HS3ST2, HSD17B14, HSPA1L, ID2, ID3, IER5L, IFFO1, IFI30, IGFLR1, IL10, IMPDH1, IRF2BP2, IRF5, ITGA5, ITGB5, ITSN1, JAML, JMJD7-PLA2G4B, JUP, KAT2A, KCNMA1,
KIFC2, KLHDC3, KLHL22, KMT5C, KRT72, LAIR1, LAIR2, LAMC3, LAMTOR4, LGALS1, LGALS2, LGALS3, LGMN, LILRA5, LMNA, LOXL3, LPAR6, LRCH4, LRRC28, LRSAM1, LTB4R, LTC4S, LTK, LY86, LYL1,
LZTR1, M1AP, MACROH2A2, MAN1B1, MAN2C1, MAP3K3, MAP3K6, MAP4K1, MAPK13, MARCHF2, MARCO, MBD6, MCOLN1, MED25, MERTK, METRNL, METTL27, MFGE8, MGAT1, MGLL, MICA, MICAL1, MICB, MLPH, MOB3A,
MPP1, MRPL43, MS4A14, MS4A6A, MS4A6E, MSR1, MTSS1, MVB12A, MYO18A, MYO1F, MYO7A, MYO9B, NADSYN1, NAGK, NAPRT, NAT8, NAT8B, NCF4, NFKBID, NIBAN2, NIBAN3, NINJ1, NISCH, NLRP1, NLRP3,
NOD2, NOL12, NOXA1, NPEPL1, NPL, NRBP2, NREP, NRP1, NRROS, NSG1, NSUN5, NSUN5P2, NTN5, NUBP1, NUDT14, NUDT16, NUDT16L2P, NUPR1, OCEL1, OGFRL1, OLFM1, OLIG1, OPLAH, OSBPL1A, OSBPL7,
OSGIN1, P3H1, P3H3, PACS2, PACSIN2, PAQR4, PARVG, PAX8, PCED1A, PCYT2, PECAM1, PFKFB4, PHYKPL, PI4K2A, PIDD1, PIGQ, PILRB, PIWIL2, PKD2L1, PLA2G15, PLA2G4B, PLBD2, PLCB2, PLCD1, PLD3,
PLEKHO1, PLEKHO2, PLOD1, PLXDC1, PLXNA3, PMP22, PNKD, PNMA3, PNPLA7, POMT1, POP5, PPFIBP2, PPM1M, PPP1R35, PRAM1, PRKCD, PRLR, PSAP, PSTPIP1, PTK6, PTPN23, PTPRO, PTRH1, PTTG1IP, PYCARD,
PYROXD2, QKI, RAB20, RAB24, RAB31, RAB3IL1, RAB4B, RAPGEF1, RASAL1, RASSF4, RASSF7, RBP7, RCN3, RDH5, RENBP, RGL2, RGS12, RHOG, RIPK3, RNASE1, RNASE4, RNASE6, RNF123, RNF125, RNF130,
RNF166, RNPEP, RPP21, RPS6KA2, RRAS, RSRP1, RTN4R, RUSF1, SAMD4A, SCAMP2, SCARB1, SCNM1, SCNN1A, SDR39U1, SDS, SDSL, SELENOO, SEMA4A, SERPINB6, SERPINF2, SFT2D3, SFXN3, SGSH, SH2D4B, SH3TC1,
SHARPIN, SHB, SHFL, SIGIRR, SIGLEC6, SIPA1, SIPA1L2, SLC11A1, SLC11A2, SLC12A9, SLC15A3, SLC23A2, SLC25A19, SLC25A34, SLC26A11, SLC26A6, SLC27A1, SLC27A3, SLC29A3, SLC2A8, SLC33A2, SLC35F6, SLC36A1, SLC37A2, SLC43A2,
SLC47A1, SLC47A2, SLC49A3, SLC67A1, SLC7A7, SLC7A8, SLC8B1, SLX4, SNAPC2, SNHG11, SNX24, SNX8, SORBS3, SPATA20, SPNS1, SPSB3, SSC4D, SSH3, STAB1, STARD8, STMN3, STRADA, STX5, SULT1A1, SULT1A2,
SULT1A3, SULT1A4, SUSD1, SYNE4, TAGLN, TBC1D2, TCF25, TCIRG1, TCN2, TFPT, THEM6, TIMM17B, TIMP1, TIMP2, TLR4, TLR5, TMC8, TMEM115, TMEM120A, TMEM138, TMEM141, TMEM143, TMEM175, TMEM205, TMEM219,
TMEM234, TMEM255B, TMEM268, TMEM51, TMEM71, TMEM80, TMEM86A, TNFRSF1A, TNFRSF1B, TNFRSF21, TNFSF13, TNK2, TNNI2, TNS1, TOP3B, TP53I13, TPCN1, TPCN2, TPD52L2, TPM2, TPRA1, TREM2, TRERF1, TRIM3, TRIM47,
TRIOBP, TRIP6, TRMT1, TRPM4, TSC22D3, TSPAN32, TSPAN4, TSPO, TST, TTC21A, TTYH2, TTYH3, TUBB3, TUBG2, TUBGCP6, TUT1, TYK2, TYROBP, TYSND1, UBA7, UCP2, UROS, USF1, VAMP1, VAT1,
VAV2, VKORC1, VPS28, WDR81, WDR97, WNT10B, YPEL3, YPEL4, ZBTB40, ZBTB46, ZBTB48, ZDHHC7, ZFHX3, ZGPAT, ZMIZ1, ZMYND10, ZNF467, ZNF503, ZP3, ZYX

Gene set: Genes Up-Regulated In HDACi-9b Treated PBMCs From Friedreich Ataxia Carriers Vs Controls GSE30933
Study: GSE30933
